Pravastatin-1200 mg/kg in Corn Oil-Rat-Liver-3d
Rattus norvegicus, Enrichr library DrugMatrix

Set type: genes differentially expressed in rat or human cells and tissues after a compound
Resource: https://ntp.niehs.nih.gov/drugmatrix/

Up-regulated or higher (292):
Aacs, Acly, Acsl3, Acss2, Acta2, Akap4, Akr1a1, Akr1c14, Akr1d1, Akt2, Alb, Aldh3a2, Anpep, Ap2m1, Apoa1, Arf4, Tat, Atp1b1, Atp5mc2, Atp6ap2, Bex3, Bri3, Bzw1, C1qbp, Calm2,
Canx, Cast, Cavin3, Ccng1, Cd63, Cd74, Cdh1, Cdkn1a, Cebpa, Cfl1, Cldn3, Clta, Cltc, Clu, Cnp, Coa5, Col4a1, Comp, Comt, Comtd1, Cp, Cr1l, Cstb, Ctsd, Ctsf,
Ctsl, Cxadr, Cxcl9, Cyb5b, Cycs, Cyp2c22, Cyp51, Degs1, Dennd5a, Dhdds, Dpp4, Dsp, Dstn, Dus1l, Dusp3, Ebp, Ebpl, Ece1, Eef2, Egln1, Eif2ak4, Eif2s1, Eif3g, Eif4a1, Eif4e2,
Eif4ebp1, Enc1, Epcam, Ephx1, Etf1, Fabp2, Fads1, Fasn, Fat1, Fdft1, Fem1b, Fkbp1a, Fmo5, Gars1, Gc, Gdi2, Glod5, Glul, Gng13, Gpnmb, Gsap, Gstm1, Gstt3, Guk1, Hadhb,
Hand1, Hao2, Herpud1, Hmga2, Hmgcr, Hmgcs1, Hmgn1, Hmgn3, Hmox1, Hnrnpa1, Hnrnpk, Hp, Hprt1, Hsd17b12, Hsd17b7, Hsd3b7, Hspa8, Hspb8, Idi1, Ifrd1, Igsf11, Immt, Isyna1, Itgb1, Ivns1abp,
Jpt2, Kcna2, Kdelr1, Pnp, Lactb2, Ldlr, LOC120102456, Lrrfip1, Lsr, Lss, Lurap1l, Me1, Mfge8, Mfsd2a, Mgmt, Mif, Minpp1, Mpnd, Mrfap1, Mrpl17, Mrps12, Msmo1, Mvd, Mvk, Myadm,
Myh9, Ncln, Nedd4, Nedd4l, Nfe2, Ninj1, Nipsnap3a, Nlgn2, Nme2, Npc2, Nploc4, Npm1, Nr0b2, Nsdhl, Nudt4, Odc1, Orm1, Pabir1, Pawr, Pcbp1, Pck1, Pdlim1, Pecr, Perp, Pfkfb1,
Pgam1, Pgp, Pgrmc1, Phlda3, Pkdcc, Plbd2, Plin3, Plpp2, Pmvk, Pnpla2, Pold4, Pon2, Popdc2, Ppcs, Ppm1a, Ppp2ca, Ppp2cb, Ppp2r1b, Prelid1, Pxmp4, Rab11a, Rab5if, Rabep1, Rack1, Rad23b,
Rdh11, Reep6, Rela, Retreg1, Rexo2, RGD1561181, RGD1563521, RGD1565157, Rhoa, Rhog, Rmnd5a, Rnf10, Rnps1, Rpl10, Rpl10a, Rpl12, Rpl29, Rpl6, Rps15, Rps19, Rps20, Rps3a, Rps6, Rps8, Rpsa,
Rras, RT1-Da, S100a16, Sc5d, Scarb1, Sec11a, Selenop, Septin2, Slc20a1, Slc22a18, Slc25a3, Slc2a2, Slc38a2, Slc3a2, Slc40a1, Slc4a4, Smpd1, Snw1, Snx3, Snx5, Sptbn1, Sqle, Srxn1, Stap2, Stard10,
Stat3, Stmn1, Stmp1, Sult1e1, Tacr1, Tagln2, Taldo1, Tceal9, Tfg, Timm13, Tln1, Tm4sf4, Tmed10, Tmem134, Tmem14c, Tmem254, Tmem50a, Tmem97, Tnfrsf12a, Tprg1l, Tpt1, Trim28, Tuba1b, Tubb4b, Txn1,
Txnip, Ube2b, Ube2z, Ubl3, Ugdh, Uso1, Usp5, Vdac2, Vdac3, Vkorc1, Vmp1, Wbp2, Wdr1, Wsb2, Ybx1, Ywhah, Zfp354a

Down-regulated or lower (308):
Aadac, Abat, Abca8a, Abcc6, Abhd14b, Abi1, Acaa1b, Acaa2, Acadm, Acadvl, Acat1, Acox2, Acsl1, Acsl4, Acy1, Adh1c, Adhfe1, Adi1, Adipor2, Adora3, Adtrp, Agl, Ahcy, Aifm1, Akr7a3,
Alad, Aldh6a1, Amacr, Ammecr1l, Ang, Ankrd13c, Apcs, Apoa2, Apoa5, Apoc1, Apoe, As3mt, Asgr1, Aspg, Atp5f1a, Atp5f1c, Atp5mc1, Atp5mc3, Avpr1a, Azgp1, Baat, Bet1, Bkgd, Bola1, C9,
Ca3, Ca5a, Carhsp1, Ccl6, Cd14, Cd302, Cdc50a, Cdo1, Cela1, Ces1c, Ces1e, Cideb, Cisd1, Clpx, Cmbl, Cog2, Cox7b, Cpb2, Cpq, Creg1, Crot, Cth, Ctsc, Cxcl12, Cxxc5,
Cyb5a, Cyp1a2, Cyp2a2, Cyp2c11, Cyp2c6, Cyp2e1, Cyp3a18, Cyp3a23-3a1, Cyp4f6, Cyp7a1, Dcxr, Ddc, Ddx6, Decr1, Depp1, Dgat2, Dhrs3, Dhtkd1, Dio1, Dmgdh, Dnajc3, Dpyd, Dpys, Dram2, Echdc2,
Echs1, Eci3, Egfr, Ehhadh, Enpep, Enpp3, Ephx2, Erp29, Etfb, Ethe1, F10, Faap24, Fabp1, Fabp7, Fah, Fahd2a, Fbp1, Fbxo9, Fcna, Fetub, Fgb, Fh, Fmo1, Ftcd, G0s2,
G6pc1, Gbe1, Gck, Gckr, Gclc, Gjb1, Gls2, Gne, Gnmt, Grhpr, Grpel1, Gsta2, Gsta3, Gucy1b2, Hacl1, Hadh, Hal, Hhex, Hibadh, Hsd17b6, HSD3B, Hspa5, Hspe1, Ibsp, Inhbe,
Insig2, Itih3, Itih4, Ivd, Kank1, Katnbl1, Khk, Klkb1, Kmo, Kynu, Lamp2, Lamtor2, Lcat, Ldha, Lipc, Lman1, LOC120101643, Lrp1, Lypla1, Macrod1, Magt1, Maob, Map2k5, Marchf6, Mat1a,
Mcee, Mdh2, Mgat3, Mgst1, Mpc1, Mrpl15, Mrps23, Mrps33, Mrps5, Msl2, Mst1, Mtarc1, Mtarc2, Ndufa5, Ndufb10, Ndufb5, Ndufb7, Ndufb8, Ndufs7, Ndufv2, Nfe2l2, Nfib, Nipsnap1, Nit1, Nit2,
Nptxr, Nqo1, Nr1h4, Nrep, Nt5e, Nupr1, Os9, Osgin1, Otc, P4hb, Pacc1, Pah, Pbld1, Pccb, Pdia3, Pdia4, Pdia5, Pemt, Pgap6, Pigr, Pklr, Plaat3, Plekhb1, Plg, Plpp3,
Pon1, Ppa1, Ppp1r3c, Ppp3ca, Prdx1, Prkd3, Prlr, Prodh1, Prodh2, Prph, Psma4, Psmb3, Psmg1, Pxmp2, Rarres2, Rbp1, Rcbtb2, Retsat, RGD1564906, RGD1565889, Rida, Rnase4, Rnls, Rpl32, Rps11,
Sar1b, Scn4a, Scp2, Scrn2, Sdc2, Sdf2l1, Sdhb, Serp1, Serpina10, Serpina11, Serpina3c, Serpina3m, Serpina3n, Serpind1, Shmt2, Slc10a1, Slc19a2, Slc22a7, Slc25a30, Slc27a2, Slc37a4, Slco1a1, Slco2b1, Snrnp25, Sod1,
Sparc, Spcs3, Spp2, Srd5a1, St3gal6, Stac3, Stt3b, SULT1C1, Sult2a1, Swi5, Timm10, Tln2, Tmed7, Tmem150a, Tmem205, Tmem256, Tram1, Tsc22d1, Tst, Ugp2, Ugt2b15, Upb1, Uqcrc2, Uqcrh, Urah,
Vegfa, Vtn, Wbp1l, Wfdc2, Xpo7, Ypel3, Zfand6, Zfp36l1
